Gene set: TGFB3 Palatal shelves E16.5 knockout GSE45568
Species: Mus musculus
Database: Enrichr library RNA-Seq Disease Gene and Drug Signatures from GEO
Study: GSE45568
Set type: genes differentially expressed between conditions of a GEO RNA-seq study
Resource: http://www.ncbi.nlm.nih.gov/geo/

Up-regulated or higher (499):
Bltp1 Aak1 Abcc9 Abi3bp Abl1 AC152063 Acan Acta1 Acta2 Actc1 Actn2 Adamts12 Adamtsl1 Adgrg6 Aff4 Agl Ago2 Agtr2 Ahdc1 Ahnak Ahnak2 Akap12 Akap13 Amot Amotl1
Anapc1 Ank2 Ankhd1 Ankrd11 Ankrd17 Ankrd52 Anxa6 Aqr Arhgap31 Arhgap36 Arhgef17 Arid1a Ash1l Asprv1 Atp1b4 Atp2a1 Atp2b4 Atrx Atxn2 Avil AW551984 Axl Baz1b BC100530 Bin1
Birc6 Bmpr2 Bod1l Bptf Brd3 Brd4 Cacna1c Cacna2d1 Cad Calml3 Calr Cand2 Capn6 Carm1 Casq2 Cbl Ccnd1 Cdkn1c Cdon Celf2 Cenpf Cep170 Cep350 Chd4 Chd6
Chd8 Cic Ckm Clasp1 Clcn5 Cnot1 Col11a1 Col11a2 Col12a1 Col14a1 Col16a1 Col18a1 Col1a1 Col2a1 Col3a1 Col4a1 Col4a2 Col5a1 Col6a1 Col6a2 Col6a3 Col6a6 Cpd Creb3l2 Crebbp
Crym Cspg4 Ctnnd1 Nopchap1 Dag1 Dchs1 Dcn Ddb1 Ddr2 Ddx17 Ddx3y Des Dkk3 Dlk1 Dlx1 Dmpk Dnmt1 Dnmt3a Dock7 Dsc2 Dsg1a Dsg3 Dsp Dst Dusp11
Dync1h1 Efemp1 Egfr Ehbp1l1 Ehd2 Eif2s3y Eif4a-ps4 Eif4g1 Emp1 Eno3 Ep300 Ep400 Epb41l3 Epha3 Epha7 Ephb2 Erbb3 Evpl Fasn Fat1 Fat4 Fbln1 Fbln2 Fbn1 Fbn2
Fgf15 Flna Flnb Flnc Flrt2 Fn1 Fndc1 Fndc3b Fndc3c1 Fndc5 Fras1 Frem1 Frem2 Gapdh Gbf1 Gcn1 Glg1 Gm10052 Atp6-ps GM11518 Hectd4 Mtrnr2l7 Gm21092 Gm28438 Gm28661
Gm29216 Zbed6 Gm42927 Gm45234 Gm6863 Gm8203 Rps27a-ps3 Gnas Golgb1 Gpatch8 Gpc3 Gpc6 Grb10 Gtf3c1 Hba-a1 Hba-a2 Hbb-bs Hbb-bt Hcfc1 Heg1 Helz Herc1 Herc2 Hif3a Hip1
Hjurp Hmcn1 Hook3 Hspb1 Hspg2 Hsph1 Huwe1 Idi2 Igdcc4 Igf1 Igf1r Igf2 Igf2r Igfbp3 Igfbp5 Igsf10 Il6st Islr2 Itga4 Itga6 Itgb1bp2 Itm2a Jup Kat6a Kdm5d
Kif1b Kif26b Kif5a Klhl13 Klhl41 Kmt2a Kmt2c Kmt2d Kmt2e Kpnb1 Krt1 Krt13 Krt14 Krt15 Krt4 Krt5 Krt6a Lama2 Lama4 Lama5 Lamb1 Lamb2 Lamc1 Ldb3 Lpp
Lrp1 Ltbp1 Ltbp2 Ltbp4 Macf1 Maged1 Maged2 Map1b Map4 Map7d1 Matn1 Matn2 Mdc1 Mdm4 Mdn1 Med12 Med13 Mef2c Mest Mga Mid1 Mki67 Mpdz Mrc2 mt-Atp6
mt-Atp8 mt-Co1 mt-Cytb mt-Nd1 mt-Nd2 mt-Nd4 mt-Nd4l mt-Nd5 mt-Nd6 Mtcl2 Myadm Mybpc1 Mybph Mycbp2 Myh10 Myh3 Myh7 Myh8 Myh9 Myl1 Mylpf Myl4 Mylk4 Myo9a Myog
Myom1 Myom2 Myom3 N4bp2 Nav1 Ncoa6 Ncor1 Ncor2 Ndn Neb Nedd4 Nefm Nes Nf1 Nfat5 Nfic Ngfr Nid1 Nid2 Nipbl Nisch Nktr Nnat Notch1 Notch2
Notch3 Nr2f1 Nrk Nrp1 Nsd1 Numa1 Nynrin Obscn Obsl1 Oc90 Ogt Olfml2a Otor P2rx3 Palld Parm1 Pbx1 Pcdhgc3 Pde4dip Pdgfra Pdzd2 Peg10 Peg3 Phactr2 Phc3
Phf2 Piezo2 Pirt Pkd1 Pkp1 Plagl1 Plec Plxna1 Polr2a Pomc Postn Ppl Ppp1r9a Prdm11 Prkaca Prpf8 Prph Prrc2a Prrc2b Prrc2c Prune2 Ptch1 Ptpn14 Ptprd Pxdn
Pygm Qser1 Rbfox2 Rbms3 Ret Rps12 Rps24 Rptn Rrbp1 Ryr1 Scd2 Scn9a Sdk2 Sec16a Sec31a Sema5a Serpinb3a Sesn3 Setd2 Setd5 Setd7 Sh3pxd2a Sh3pxd2b Shisa3 Sim2
Ski Slc16a2 Slit2 Slit3 Smg1 Smoc2 Smyd1 Sncg Sned1 Snrnp200 Son Sorcs2 Spen Sprr1a Sprr3 Sptan1 Sptbn1 Srcap Srgap3 Srl Srrm1 Srrm2 Stard9 Sulf1 Sulf2
Svep1 Svil Syne1 Syne2 Synpo2l Tceal7 Tead1 Tecta Tenm3 Tenm4 Tgfb2 Tgfbi Thbs2 Timp3 Tjp1 Tln1 Tln2 Tmem131 Tmem245 Tmem72 Tnn Tnnc1 Tnnc2 Tnni1 Tnni2
Tnnt1 Tnnt2 Tnnt3 Tnrc18 Tnrc6b Tns1 Top1 Top2a Tpm2 Tpr Tpt1 Trio Trip12 Tro Trp53bp1 Trrap Tspan18 Tspan9 Ttc28 Ttn Tubb6 Tut4 Ubap2l Ube4b Ubn2
Ubr4 Uggt1 Usp34 Usp9x Utrn Uty Vcan Vcl Vps13b Vps13d Wdfy3 Wnk1 Ylpm1 Zc3h11a Zdbf2 Zeb2 Zfp36l1 Zfp609 Zfp704 Zfp871 Zim1 Zmiz1 Zfp106 Zfp568

Down-regulated or lower (496):
Ctdsp2, Aplp2, Srsf5, Sparc, Fabp7, Naca, Rgs5, Txn1, Cct4, Rplp2, Actg1, Txnip, Tm9sf3, Gpm6a, Susd5, Ubb, Rps6-ps4, Pitpna, Tmbim6, Hnrnph1, Rps8, Rpl26, Rpl10-ps3, Mllt11, Ttyh3,
Ppp2r1a, Rab2a, Rpl15, Eif5a, Hnrnpdl, Dcx, Rpl18a, Pcbp2, Eif4h, Hnrnpa2b1, Cdc42, Parva, Eif3e, Ptms, Snrnp70, Dynlrb2, Rpl22l1, Eln, Rps2, Ftl1, Eif4a1, Skp1, Eif3f, Gmfb, Rpl39,
Stmn1, B230219D22Rik, Ap2m1, Aplp1, Rps3, Cmtm4, Mrfap1, Cyfip2, Slc6a6, Set, Srsf7, Tpi1, Cd81, Hsp90aa1, Chtop, Npc2, Idh1, Aspn, Psap, Cfl1, Rnf10, Aco2, Rps5, Gdi1, Khdrbs1,
Atxn7l3b, H2az1, Gstm1, Rps27a, Mmp9, Ccp110, Rpl13, Slc38a2, Clstn1, Rps27, Lamp2, Rpl23a, Ibsp, Col9a3, Gm9794, Rps19, Paip2, Rpl28, Cd63, H1f0, Slc7a5, Rps4x, Eif1, Fmod, Cdv3,
Sh3bgrl, Lrrc23, Rcn2, Nptn, Pgk1, Npnt, Cox4i1, Reep5, Tusc3, Pfn2, Azin1, H3f3b, Actr3, Mbnl1, Sdc3, C1qtnf3, Gnai2, Actb, Rab18, Tmsb4x, Eif5, Nudc, Cdc50a, Aldoc, Tmed10,
Rnf14, Ctsk, Fkbp8, Wwp2, Mlf1, Rpl9, Dazap2, Morf4l1, Cenpb, Ppp3cb, Enc1, Bsg, Ccnd2, Oxct1, App, Rpl31, Matn3, Galnt1, Sfrp1, Surf4, Lox, Rfk, Rbm3, Cxadr, Tcp1,
Cd24a, Calm3, Deup1, H3f3a, Pkm, Ncan, Kif5c, Gm15500, Lars2, Slc25a4, Map1lc3b, Sec61a1, Gm5641, Gabarap, Mdh2, Mtch1, Pebp1, Cd164, Fth1, Rpl6, Hnrnpa1, Cebpg, Itm2c, Calm2, Serbp1,
Tubb3, Sub1, Dynll2, Ewsr1, Sbk1, Chl1, Map2, Rps16-ps2, Gm10359, Clic6, Stmn2, Ucp2, Gnb1, Dynll1, Erdr1x, Rps28, Rpl13a, Marcksl1, Tubb5, Ptp4a2, Tmem59, Ssb, Mapt, Hnrnpf, Eif4b,
Ppia, Arf6, Rps15a, Rpl27-ps3, Hmgb2, Saraf, Hnrnpa0, Ctnnb1, Uba52rt, Col8a2, Gdi2, Ptn, Ppp1cb, Ctbp1, Ppp2ca, Vim, Tceal9, Ptgds, Ube2d3, Anxa5, Prdx1, Ugt2a1, Ran, Rpl18, Anp32b,
Brd2, Cmpk1, Rpl30, Rpl14, Ivns1abp, Tuba1a, Tmed2, Hnrnpab, Glud1, Rps12-ps3, Rab1a, mt-Co2, Cct2, Arl6ip1, Rps14, Cnn3, Bpnt2, Atp5pb, ADSS, Matr3, Bpifa1, Rad21, Rpl32, Itm2b, Oga,
Cbr2, Kdm5c, Rsrp1, Atp1a3, Rps3a1, Rps18, Bzw1, Ddx3x, Hapln1, Aqp1, Gm10288, Srsf1, Rpl7, Hmgn2, Rplp0, Tpm4, Gm12671, Col1a2, Arglu1, Ctsb, Morf4l2, Hnrnpm, Ldhb, Arpc2, Sparcl1,
Rpl24, Rack1, Reep1, Dstn, Gpc1, Rpsa, Rps6, Srsf6, Tubb2b, Mapre1, Igfbp4, Rps13, Atp6v0c, Ube2d2a, Tspyl4, Vapa, Laptm4a, Gm10275, Syt4, Pcolce, Atf5, Tardbp, Pgam1, Rps21, Apoe,
Mgp, Mtpn, Spp1, Foxj1, Pgrmc1, Hipk1, Rps17, Npm1, Rpl3, Tmed7, Ybx1, Srsf3, Eid1, Ccn2, Capza2, Ghitm, Marcks, Ppp3r1, Hnrnpk, Mmp13, Chchd2, Nsg2, Basp1, Eef1b2, Hmgcs1,
Rps11, Snrpn, Hdgf, Crocc2, Oaz1, Rps7, Eif2s3x, mt-Co3, Rtn4, Acp5, Mdh1, Prkar2b, Btf3, Nucleolin, Myl6, Gnb2, Slc25a3, Ldha, Cnn2, Ppic, Fkbp9, Snhg11, Hmgb1, Tomm20, Col10a1,
Hspa9, Rps23-ps1, Rpl4, Tpm3, Nap1l1, Lamp1, Akr1a1, Arf1, Olfm5, Hspa4l, Cpm, Nsg1, Selenot, Arf4, Dnajc5, Msi2, Dnaja1, Rtn3, Gm4332, Csnk1a1, Atp6v1b2, Meis2, Atp1a1, Elavl3, Rpl10,
Atp5f1a, Gm9843, Cbx3, Tspan13, Spock2, Psip1, Rbbp4, Eef2, Atp5mc3, Pkia, Col9a2, Nrep, Polr2m, Arf3, Krt18, Fstl5, Gja1, Gng2, Ccni, Rac1, Maz, Vdac1, Crmp1, Cct7, Atp1a2,
Oaz2, Tspan3, Rps29, Ina, Pfn1, Atp1b1, Hsbp1, Rab6a, Dpysl3, Smpd3, Ywhae, Rcc2, Strap, Hnrnpa3, Tubb2a, Atp5f1b, Serinc1, Cpe, Srsf2, Ywhaq, Rab10, Vcp, Rcn3, Mlf2, Rrp1,
Spint2, Rpl29, Serinc3, Slc25a5, Igfbp2, Top2b, Inpp5f, Tubb4b, Sgms2, Rpl37a, Ssr3, Slc1a3, Glul, Rps20, Pabpc1, Hdc, Rufy3, Sfpq, Cfh, Ptma, Tuba1b, Ptp4a1, Lin7c, Tpt1-ps3, Gap43,
Bpifb9b, Lum, Sfrp2, Rpl8, Alpl, Ezr, Eif4g2, Actr2, Tsc22d1, Tmx1, Krt8, Ywhaz, Nucks1, Ywhab, Fgfr2, G3bp2, Wls, Anxa1, Nudt4, Calm1, Ppp1cc, Slc44a1, Rpl41, Ddx5, Atp6v1a,
Anp32a, Tmed9, Cnbp, Mapre2, Serpine2, Serp1, Calu, Cox6a1, Rnf187, Sar1a, Pafah1b1, Rpl10a, Rpl10a-ps1, Rtn1, Rps9, Lrrc59, Eef1a1, Eif4a2, Sdcbp, Ptges3, Rpl22
